# GSE153222 FatDiet 8Wks Mm Liver

Organism: Homo sapiens
Source: Enrichr library Diabetes Perturbations GEO 2022
Set type: genes differentially expressed in disease samples or models against controls
Resource: https://appyters.maayanlab.cloud/#/Gene_Expression_T2D_Signatures

Up-regulated or higher (161):
CYP26A1, IAPP, PPP2R2B, CELA2A, ASCL3, S100B, ZBTB7C, CYP26C1, ARHGAP8, CD276, LRP2BP, G6PC2, SPOCK3, ANKRD53, SERPINB2, THEM5, CD96, CHGA, ZSCAN5B, PLCH2, ITGB1BP2, LYPD6, TMEM163, KANK4, GPR63,
SLC2A12, PCSK1, TDRD12, FXYD3, FOXF2, RAB39B, BEX1, CRYBB3, SCG3, FMR1NB, TRNP1, IL13RA2, NPAS2, RRAD, CLIC3, LGI3, GCG, SCN8A, SCG2, MOXD1, PEX5L, PRRT4, BLK, CXCR3, ZPBP2,
CADM4, XIRP1, SOX15, HAMP, SHISA7, SOX30, TESPA1, GSTA2, ASXL3, SNCA, PLCH1, SNCG, SLCO2A1, FAM229A, FAM222A, C8B, BHLHA15, RGSL1, DKK4, CDH1, SRGAP3, CYP26B1, ID3, NSG2, DNAH5,
KCNT1, CHST3, SIM1, PCDHB4, MIP, CD2, GRM8, DMBT1, VWA5B2, NRG3, COL25A1, FCMR, SCN5A, CD19, PADI4, SERPINA9, PCDHGA9, BARX2, LCN8, IGFLR1, SIK1, ZXDA, SLC35F1, NUDT10, SLCO5A1,
HTRA4, CIB3, SLC22A7, EFNA3, TBXA2R, GALNT16, TRIM10, PCSK9, EPN3, KCNA1, FBXO27, ABCC8, SYNGR4, PRSS2, GABRQ, ISM2, MIA, PRTN3, ADGRF1, KCNH2, TSPYL4, COLGALT2, SLC4A1, NAT8, PCDHGA11,
SDR16C5, PTGDS, PCDHGA10, ANKRD34B, PABPC1L, PNPLA5, MSX1, RASSF10, IRF5, SLC8A2, SERTAD4, MACC1, RASGEF1A, CYP1A2, ADAM11, CXCL13, METTL21C, TEX14, PLA2G5, FABP5, MYPN, EGFR, NKX2-3, TRPV1, DTX1,
PNLIP, CPA1, SLC15A2, ALOX15, CXCR6, SERPINA12, CCL28, SLC13A2, ACMSD, CAMKK1, MAL

Down-regulated or lower (179):
A2M, A4GNT, ABCD2, ACOT2, ADAMTS8, ADGRG2, ADGRV1, ADRA2A, ALDH3A2, ALPI, AMN, ANXA2, ANXA8, AOC1, APLNR, APOA4, ARC, B3GNT6, BEX2, BHLHE22, BUB1, CCKAR, CCL3, CCL7, CD28,
CD36, CDH18, CDKN1A, CFD, CGREF1, CH25H, CHRDL2, CIDEA, CIDEC, CLCA1, CLSTN3, CNNM1, CNTNAP1, COL1A1, CORIN, CORO6, CPXM1, CTSE, CYP17A1, DACH1, DBP, DCST2, DGKH, DUSP8, EDA2R,
EFCAB3, EGR2, ELFN1, ENC1, EYA4, FBP2, FGF21, FOSB, FOXC2, GAL3ST1, GAL3ST2, GCNT3, GFRA4, GGT1, GHRHR, GLOD5, GOT1L1, GPA33, GPC1, GPNMB, GPRC5B, GRIN3B, GSTA1, GUCA2B, GUCY2C,
HAO2, HSPA1A, IL1RN, INSL6, JAKMIP3, KBTBD11, KIF18B, KRT20, KRT23, KRT79, LAMB3, LCN2, LCT, LDB3, LGALS1, LRRC19, LRRC66, LY6D, MAS1, MEP1A, MFSD6L, MMD2, MOGAT1, MPPED1, MS4A4A,
MTHFD1L, MTNR1A, MUC13, MYO15B, MYO1A, NAALADL1, NOS2, NPC1L1, NPNT, OPRD1, OSBPL3, PACRG, PDZRN3, PLIN4, PNLDC1, PODXL2, PRAP1, PRKG2, PSRC1, PTGFR, RBM24, RBP2, RCAN2, RGS16, RGS8,
RUFY4, S100G, SAA1, SAA2, SCN4B, SCNN1G, SDCBP2, SEMA5B, SERPINA7, SERPINE1, SFRP2, SLC16A5, SLC19A3, SLC24A3, SLC28A1, SLC35F2, SLC39A5, SLC47A2, SLC6A19, SPATA3, SPINK1, SPRR1A, STAP1, STC2, SULT1E1,
SYBU, TACR1, TCEAL5, TECTB, THEMIS, TIMP1, TINAG, TMEM100, TMEM108, TMEM139, TMEM45B, TMEM54, TMPRSS15, TNF, TOX, TPBG, TPM2, TREH, TSLP, TSPAN6, TTC39A, TUBB2B, UAP1L1, UBD, UCP3,
VDR, VLDLR, VNN1, WFDC2

Study: GSE153222
